# Cell-essential genes in LS513

Organism: Homo sapiens
Source: BioGRID ORCS
Library: CRISPRn (Martin, 2017) (CRISPRn, knockout, Cas9)
Format: Pool, negative selection
Genes scored: 17875
Analysis: EdgeR
Hit criterion: Score.1 (FDR) < 0.05 AND Score.2 (Log2) < -1.0
Study: Martin TD (2017), PMID 28700943

Hits (62):
- RPS28 (ribosomal protein S28): FDR 0.00099
- RPL36 (ribosomal protein L36): FDR 0.00099
- CDX2 (caudal type homeobox 2): FDR 0.00099
- MRPS34 (mitochondrial ribosomal protein S34): FDR 0.00099
- RPL13 (ribosomal protein L13): FDR 0.00099
- MRPL43 (mitochondrial ribosomal protein L43): FDR 0.00354
- CDC45 (cell division cycle 45): FDR 0.00354
- MTG2 (mitochondrial ribosome associated GTPase 2): FDR 0.00495
- MOB4 (MOB family member 4, phocein): FDR 0.00495
- TKT (transketolase): FDR 0.00495
- CCND2 (cyclin D2): FDR 0.00495
- TCF7L2 (transcription factor 7 like 2): FDR 0.00536
- CCDC116 (coiled-coil domain containing 116): FDR 0.00571
- DPH1 (diphthamide biosynthesis 1): FDR 0.0065
- CENPV (centromere protein V): FDR 0.0065
- GADD45GIP1 (GADD45G interacting protein 1): FDR 0.0065
- HJURP (Holliday junction recognition protein): FDR 0.00961
- MRPL57 (mitochondrial ribosomal protein L57): FDR 0.0102
- NDUFAF3 (NADH:ubiquinone oxidoreductase complex assembly factor 3): FDR 0.0102
- CEP43 (centrosomal protein 43): FDR 0.0106
- DSCC1 (DNA replication and sister chromatid cohesion 1): FDR 0.0106
- PSMG3 (proteasome assembly chaperone 3): FDR 0.0106
- RHBDD3 (rhomboid domain containing 3): FDR 0.0109
- RCC1L (RCC1 like): FDR 0.0109
- SINHCAF (SIN3-HDAC complex associated factor): FDR 0.0109
- MRPS16 (mitochondrial ribosomal protein S16): FDR 0.0109
- RPS19 (ribosomal protein S19): FDR 0.0116
- SF3A2 (splicing factor 3a subunit 2): FDR 0.0118
- HAPSTR1 (HUWE1 associated protein modifying stress responses): FDR 0.0127
- ACTB (actin beta): FDR 0.0127
- H2AX (H2A.X variant histone): FDR 0.0136
- NSUN4 (NOP2/Sun RNA methyltransferase 4): FDR 0.0137
- H2BC3 (H2B clustered histone 3): FDR 0.0137
- CENPM (centromere protein M): FDR 0.0153
- RPS8 (ribosomal protein S8): FDR 0.016
- IRS2 (insulin receptor substrate 2): FDR 0.017
- ZNF574 (zinc finger protein 574): FDR 0.017
- TEDC1 (tubulin epsilon and delta complex 1): FDR 0.0181
- RPS3A (ribosomal protein S3A): FDR 0.0202
- TINF2 (TERF1 interacting nuclear factor 2): FDR 0.0202
- RRS1 (regulator of ribosome synthesis 1): FDR 0.022
- PRMT2IP (PRMT2 interacting protein): FDR 0.0221
- TTC7A (tetratricopeptide repeat domain 7A): FDR 0.0221
- NOP9 (NOP9 nucleolar protein): FDR 0.0221
- CENPW (centromere protein W): FDR 0.0225
- NDUFAF8 (NADH:ubiquinone oxidoreductase complex assembly factor 8): FDR 0.023
- SON (SON DNA and RNA binding protein): FDR 0.023
- RPLP0 (ribosomal protein lateral stalk subunit P0): FDR 0.0258
- SRSF2 (serine and arginine rich splicing factor 2): FDR 0.0272
- ADRM1 (ADRM1 26S proteasome ubiquitin receptor): FDR 0.0275
- TSEN54 (tRNA splicing endonuclease subunit 54): FDR 0.0275
- LAS1L (LAS1 like ribosome biogenesis factor): FDR 0.028
- ACTG1 (actin gamma 1): FDR 0.0288
- FKBPL (FKBP prolyl isomerase like): FDR 0.0288
- TPT1 (tumor protein, translationally-controlled 1): FDR 0.0327
- RPL27A (ribosomal protein L27a): FDR 0.0335
- NSMCE3 (NSE3 component of SMC5/6 complex): FDR 0.0353
- FERMT1 (FERM domain containing kindlin 1): FDR 0.0399
- GINS2 (GINS complex subunit 2): FDR 0.0432
- FDXR (ferredoxin reductase): FDR 0.0456
- POLR1G (RNA polymerase I subunit G): FDR 0.0456
- SPAG7 (sperm associated antigen 7): FDR 0.0492

Cells: LS513 (Cecum Cancer Cell Line)
Setup: Timecourse, 10 Doublings
Phenotype: cell proliferation
